# estradiol homo sapiens gpl570 gse11869 chdir

Organism: Homo sapiens
Source: Enrichr library Drug Perturbations from GEO 2014
Set type: genes differentially expressed after treatment with a drug or compound
Resource: http://www.ncbi.nlm.nih.gov/geo/

Up-regulated or higher (89):
4933409G03RIK, ACTN4, AGRN, ANXA11, AP2M1, ARPC2, ATP1B1, BASP1, CAPNS1, CD81, CDH6, CHCHD2, CIRBP, CRA, CRIP2, CTBP2, DCAF6, DDIT4, DDOST, EEF2, EFNB2, ENAH, EZR, FLJ22536, FLNA,
FTH1, FTH1P5, FTL, GAPDH, GPI, GSTP1, H2AZ2, HMGB1, HNRNPA3, HOXB7, HSP90AA1, ID1, IGFBP2, ITGB4, ITM2B, IVNS1ABP, JUP, KRT19, KRT8, LOC100093631, MAL, MT-CO2, MYL6, NDUFA1, P4HB,
PAX8, PCBP1, PCDH9, PERP, PFN1, PHLDA1, PKM, PLK2, PLXNB2, PRSS23, RAB8A, RASEF, RPL13A, RPL27, RPL37A, RPL7AP12, RPN2, RPS15, RPS2, RTN4, S100A10, S100A11, SAT1, SCD5, SFN,
SH3KBP1, SOX4, TAGLN2, TGFBR2, TMPO, TPM1, TRIM2, TUBA4A, TUBB, TXNIP, UBA1, UBC, YWHAZ, ZDHHC20

Study: GSE11869
